Perturbed factor: Dnmt3a (DataSet_11_336)
Species: Mus musculus
Database: KnockTF
Method: differential expression after knockdown or knockout of a transcription factor or cofactor; direction is not given

Most changed genes, in the source's order (200):
Rhbdl1 Npcd Eif4ebp3 Trpc2 Trim34b Ypel1 Igflr1 Insl3 Lenep Ramp2 Krtcap3 Cntf Ttll3 1700028K03Rik Nsun7 Nptxr Serinc4 Aff3 Pcdha12 Atp6v0c-ps2 Rorc Hoxd11 Klkb1 Wnt2 Skida1
Cmtm1 Ikzf4 Igsf9b Slc7a4 Klhl5 Hoxd3 Dcbld1 Pram1 Chst3 Gm5801 Agbl5 Sema4c Serpina3h Ell3 Gm15772 Pcdha1 Pcdha2 Mamdc4 Flnc Wdhd1 Ccnj Pde2a Atf6b Ino80d Mdga2
Ppfia3 Akap13 Anks1b Serpind1 Otof Cpt1b Boc Pknox2 Tmem125 Pnoc Neb Rpl34-ps1 Cd300c Muc1 Rgs11 Lmo7 Tmem8b Spon2 Gng7 Arg2 Htra3 Ifi44 Rab3b Pglyrp2 Yars1
Ccl20 Greb1 Cxcl3 Isl1 2810429I04Rik Cxcl10 Pappa2 Pglyrp3 Ebf1 Acer2 Tmem240 Calca Hcn4 Mlec Cxcl5 Ms4a4d Rfx2 Liph Eln Slco2b1 Gm10532 Apol9b Gata3 Gsta4 Csdc2
Mpz BC037032 1700034H15Rik Cngb1 Dpysl5 Gm4841 Prex2 Tnfrsf19 Cyp4f39 Slc16a14 Gabbr2 H2-Q5 Nhsl2 Cfb Sh3rf2 Ifi205 Col7a1 Pak6 Saa3 Igfbp5 Slfn1 Ms4a4c Synb Hpcal4 Dzank1
Ccl5 Prph Adamts15 Chst2 Ntrk1 Csf3 2610318N02Rik Vipr2 Ifit3 Lgals7 Gm10548 Ccl7 Zfp185 Irf7 Sox13 Spock2 Hook1 Adrb1 Ggt5 Pamr1 Cfap96 Sapcd2 Wnk4 Iigp1c Isg15
Tnfrsf14 Mylpf Mkx Kctd14 Tgtp2 Cxxc4 Arg1 Gm19705 Txlnb Lamc3 Lrrc4c Prl2c3 Cxcl1 Ddx4 Runx1t1 Slfn4 Cxcl2 Ifit1 Ccl2 Fbxo2 Dclre1a Ifi27l2a Sdk1 Itih5 Alx4
Parail Ermardl1 Sntg1 Ano1 Il6 Sstr4 Fam169a Cfi Hspb7 Nptx1 Npas3 Ksr2 Cacna1h Megf11 Pdzd7 Ankle1 Cyp2s1 Cntfr Gm5127 Ifit2 Csgalnact1 Npas4 Ch25h Entpd3 Gm4925
